Organism: Homo sapiens
Source: Enrichr library L1000 Kinase and GPCR Perturbations
Set type: genes differentially expressed after knockdown, knockout, mutation or overexpression of the named gene
Resource: https://clue.io/

Up-regulated or higher (300):
ASMT, ATP5MC2, NR1H4, ID2B, RAB11FIP3, SPECC1L, GCDH, NOS2, MRPL46, TMEM87A, TPTE, COQ6, SMARCA4, THUMPD2, SLC67A2, INE1, RPL30, CGA, RPL17, KLK10, HIBCH, MIEF1, BAIAP2, CRYGC, RBMX2,
CHGB, SLC35D2, MTHFSD, AKAP8L, HLA-DRB1, GPR75, BIRC7, FOXP3, VIL1, RBM19, EXOSC2, TEX15, GABRA2, COL5A3, IGBP1, SH3TC2, ASIC3, CCDC102B, CDS1, OLFM1, C1orf50, TUBB7P, CTNNBIP1, ZFTA, CDH8,
IL5RA, CEBPD, L1TD1, CCR8, CYTH4, ZNF221, FOXG1, BCL2L13, CAMK1, WHR1, ZNF282, ATP6V1D, ONECUT1, THTPA, DCHS2, CDK8, TUBB2A, ERI3, ZNF76, TAF5, LYRM4, INTS3, GIPC2, AIPL1, TSHB,
ZMYM1, ZBTB1, TNP1, FARS2, IL13, HOXB13, DPY19L1P1, CMKLR2, EIF1, UTF1, TAS2R14, ACAP1, UBA7, TBX10, SPON1, SMIM7, MEG3, PDLIM1, MC2R, METTL25B, KCNQ3, ATRNL1, BTBD7, ALPI, MAG,
KCNAB2, NUFIP1, CCDC134, SAMD14, P4HA1, ARAF, FLJ11292, AFG2B, CBLB, IBA57, DRD1, FXYD7, CPSF4, ALG6, RANBP17, UNC50, FAM182B, RNF186, LRRTM2, PRR5, ATXN8OS, NELL2, MVP, CUTC, EYA3,
ATPAF2, CYC1, PAPPA2, RAP1GAP, ETNK2, MCF2L, FUT2, KCNIP1, SEC14L5, MYO15B, UBE2N, GCK, TRIM3, TNFSF12, CEND1, ZNF337, SERTAD2, TRPC4, PSMA2, HOXA5, SETDB1, NABP2, RPS28, LZTS1, DCAF1,
NUDT7, HEATR6, KATNIP, MGRN1, UBXN1, GBX1, NKX6-1, SCGN, MYL11, ZFR2, ARFIP2, FOXD2, SLC35F5, TAS2R13, ATXN7L1, GP5, MICAL1, TRIP6, MAP1A, NPAS3, CCL25, HSD17B3, SLC1A7, NMT1, TIMM44,
TRPM6, MYOM2, KTN1, DDX4, HAS1, LOC100131510, LMBR1L, TNR, KLF12, SEMA6D, MBD2, ERBB3, DCUN1D2, GSTM4, H2BC17, HPS4, ALPG, PCDHA5, TRPV6, LGALS14, TBX19, DGKG, OR1E1, KLHL36, LOC100129250,
ATP6V0A2, CLCN1, MOK, PCDHA6, ZNF235, GNAO1, ATP5F1B, HTR1E, OR52A1, BRF2, FKBP1A, NCOA1, ARHGAP26, HMGCL, GIT2, HSD11B2, MRPS18A, LLGL2, RNF40, PLA2G12A, COMT, TUFM, OR7C1, KLF17P1, STIM1,
SLC30A3, PRKAB2, ZNF493, CYRIB, RNF8, CLCA1, KAT8, UCK2, MYL7, PRG4, GP6, NCR3, FMO5, COMP, PON1, ACSBG2, SLC25A11, AIRE, C16orf95, ACTR10, WDR18, ZNF136, OR12D2, COX10, CLCN5,
SLC38A10, MRM3, SPATA2, CCDC181, ARMH3, CC2D1A, PKNOX2, SCNN1B, SOX13, CAMK2A, HNRNPA0, IFNA4, DDN, NELFCD, ATG4B, RAB4B, RNPS1, EP400, SPP1, CREBBP, SIRT5, MDC1, MAGEC1, KCTD13, TRMT61A,
ZNF518A, DHX32, PNKP, MAFG, SIPA1L1, DCAF6, PAX4, ARFRP1, GGA1, ALLC, LRP3, AKR1C4, CHD3, RBL1, PPP1R2, OR1D2, EPS15L1, IL2RA, EFNB1, HOXD9, RPS8, ABCB9, VCPIP1, TDRD1, CD5L

Down-regulated or lower (300):
EPHA2, TPR, CSPG4, MLH3, ITPKB, ZNF205-AS1, RSPH14, ZNF189, ALAD, HR, PPY, TLL2, PSORS1C1, PPCDC, PKD1L1-AS1, MTHFR, GUCY2D, EHMT2, ZNF460, SCEL, INSRR, PVT1, OGFR, ZNF225, SERINC1,
RBM48, LYZ, CHMP2B, AGO4, CDC20, PDGFB, ATP6V1C1, HEXA, H4C1, ATAD3A, COPB2, RIMS3, HELLS, SLC19A4P, GMNN, MVB12B, EIF5, GGA2, RPL36AL, CD44, TRAF3IP3, POU3F3, ABCA12, HAPLN2, TNS4,
ZDHHC3, ABI3BP, CPTP, SOX2, GZMK, CGGBP1, SP110, CHERP, CNOT4, H3C10, NDUFB7, RASSF7, LPAR4, PGM1, HIVEP2, TMED5, RIOX2, NIPBL, GRB10, FBXO28, VGLL1, POLR2K, KLHL12, TBX6, EIF2B4,
HSD17B1, TM9SF3, MVD, AFDN, HLA-E, MYH13, CLEC2D, CLK2, RFC1, PDE1B, ARHGAP1, AGGF1, SNX6, TRBC2, RASA3, FKBP10, SYNGR3, PIN1P1, ACAT2, COPS8, TESK1, DYNLL1, ADCY8, GAS1, IFNA10,
ZNF10, RAD9A, PHTF1, DHRS12, GPR37L1, STARD5, ADH7, MGMT, TPRKB, PSAP, SERPINB5, ZNF550, FDFT1, PSKH1, SMC3, APC2, SULT1C2, MMP7, UNC45A, ACVR1B, SLC5A6, OSGIN2, SPCS3, CCDC93, NPFF,
RPL39, XCR1, CRHR2, HMGN5, ATP5F1E, RPS6, HPF1, CCL2, SETD2, YY2, FBXL15, TRIB2, BTG4, SLIRP, SEC14L4, TFF2, C2orf68, EHD3, FRS2, ERGIC3, GPER1, ZNF200, PSPN, FAM3A, MAGI1,
TAF9B, KRT83, PEX10, RLBP1, OGFOD3, TLR6, MAN1A2, MBTD1, H2BC15, FBXO5, NDUFS1, NKX2-8, PARVA, CDC123, IGH, ETAA1, CDX4, IFRD2, CCR2, ZC3H7B, USP33, SSX5, ERCC3, ZNF195, PI4K2A,
LOC100134713, MYO19, RCAN1, KRTAP5-9, APOBEC3G, TNS1, POLR1HASP, PIK3C2B, RWDD1, MAN2A2, PIDD1, AR, SLC1A2, H4C7, TGFBRAP1, HPSE2, MAPK4, FNBP1, TP53AIP1, CPLANE2, FBXO21, RBBP9, BMP4, OXT, IFNA17,
HCG9, CTSH, MLX, ZCCHC14, SRRT, ZNF24, ANGPT4, MCF2L-AS1, TAPT1, TOE1, PTPN1, RGS5, PGPEP1, TFAP2C, UBE2A, CDK16, USP47, PPIH, DOT1L, DNAJB12, KLK8, SLC18A3, SLCO3A1, CHPF2, ITGB5,
NOP14-AS1, KRCC1, FAM120C, TRO, DHX38, MYO7B, OPN1SW, LRRC41, EXOSC4, NFKB2, USP15, RPS23, BOLA1, GVINP1, COX6C, EPM2A, AVL9, AGBL5, MAPK1IP1L, ABCF2, PICALM, AMBP, HMX1, NRDE2, MOS,
FAABTP, SMC4, TSSK1B, MAX, SLC25A42, NRAS, TUT7, CTNNAL1, FKBP14, GUCA1B, GPC5, GUF1, BRCA1, SLIT2, ATP6V0D1, ALX4, PKN2, NKX3-1, PHKG2, HUS1, BAZ2A, MST1, SPAG5, ZNF711, OR1F2P,
KCNC4, SRF, RANBP3, ZNF443, MTMR3, LOC100131825, VAMP5, PRB3, NAA10, SLC22A7, TOLLIP, LCAT, SUPT16H, CFAP74, GPR35, PTMS, FOXL1, ACTN1, ZNF174, CYCS, LZTR1, NSMCE4A, RBM5, ANO2, ITFG1

Gene set: GPR34 knockdown 96h HT29
